Set: LJP006 HS578T 24H-dasatinib-0.12
Species: Homo sapiens
Database: Enrichr library LINCS L1000 Chem Pert
Set type: genes differentially expressed after treatment with a drug or compound
Resource: https://clue.io/

Up-regulated or higher (106):
PROS1 SH3YL1 SLC5A3 CTSK C1RL AIM2 IFI16 RAB31 RAB29 CCNG2 PSAP RBM47 N4BP2L2 KCNN4 OSMR CHD9 SLC1A1 ZCCHC24 PCDH9 ST3GAL5 YPEL5 STX1A MAPKAPK3 ETV1 CD58
PPOX LUM VCAN TBC1D8 BCL6 PBXIP1 FAM13A TFPI LXN HGF PIP CNPY3 SH3BP5 C7 PROM1 LPAR6 GAS1 APOD BTN3A3 GSPT2 EGR1 GRN CDK19 PLPP3 H2AC6
PDGFRA CHI3L1 TPP1 PTPN13 IGBP1 NEU1 CCDC69 NR4A2 TRIB2 IGHM KLHL24 H2BC5 SCPEP1 P4HTM ANKRD36B RGL1 RCBTB2 LY6E DUSP4 SCD TMEM135 LDLR PPL SLCO4A1 ABCA8
AKR1C1 AKR1C2 HS2ST1 MAN1A1 NBEA DPP4 N4BP2L1 WDR19 ID4 GSE1 CSGALNACT1 ANGPTL2 CTSA FOXO4 CEBPD VAT1 LY96 SOX4 HMOX1 CHRDL1 PLAAT4 GPNMB SOD2 ARHGEF3 CFI
SPON2 LAMP2 LOC100272216 SERPINF1 IL13RA2 CD55

Down-regulated or lower (73):
- APOC2 (apolipoprotein C2)
- APOE (apolipoprotein E)
- ATP1A2 (ATPase Na+/K+ transporting subunit alpha 2)
- ATP1B1 (ATPase Na+/K+ transporting subunit beta 1)
- AURKA (aurora kinase A)
- CD24 (CD24 molecule)
- CDC25A (cell division cycle 25A)
- CDC42 (cell division cycle 42)
- CDC45 (cell division cycle 45)
- CDC6 (cell division cycle 6)
- CENPU (centromere protein U)
- CXCL12 (C-X-C motif chemokine ligand 12)
- DDX3Y (DEAD-box helicase 3 Y-linked)
- DHRS11 (dehydrogenase/reductase 11)
- DSP (desmoplakin)
- DTL (denticleless E3 ubiquitin protein ligase adapter)
- DUT (deoxyuridine triphosphatase)
- EDN1 (endothelin 1)
- EIF4G1 (eukaryotic translation initiation factor 4 gamma 1)
- EIF5A (eukaryotic translation initiation factor 5A)
- EMG1 (EMG1 N1-specific pseudouridine methyltransferase)
- ESRP1 (epithelial splicing regulatory protein 1)
- F3 (coagulation factor III, tissue factor)
- FEN1 (flap structure-specific endonuclease 1)
- FOXM1 (forkhead box M1)
- GALE (UDP-galactose-4-epimerase)
- GATM (glycine amidinotransferase)
- GBP1 (guanylate binding protein 1)
- GINS1 (GINS complex subunit 1)
- GINS2 (GINS complex subunit 2)
- GOLT1B (golgi transport 1B)
- GRIA2 (glutamate ionotropic receptor AMPA type subunit 2)
- IFI27 (interferon alpha inducible protein 27)
- LAPTM4B (lysosomal protein transmembrane 4 beta)
- LMCD1 (LIM and cysteine rich domains 1)
- LRRC59 (leucine rich repeat containing 59)
- MBP (myelin basic protein)
- MCM10 (minichromosome maintenance 10 replication initiation factor)
- MCM5 (minichromosome maintenance complex component 5)
- MICAL2 (microtubule associated monooxygenase, calponin and LIM domain containing 2)
- MYBL1 (MYB proto-oncogene like 1)
- MYBL2 (MYB proto-oncogene like 2)
- MYCBP (MYC binding protein)
- NAT1 (N-acetyltransferase 1)
- NET1 (neuroepithelial cell transforming 1)
- ORC6 (origin recognition complex subunit 6)
- PBK (PDZ binding kinase)
- PCLAF (PCNA clamp associated factor)
- PEX11A (peroxisomal biogenesis factor 11 alpha)
- POLE2 (DNA polymerase epsilon 2, accessory subunit)
- PSMC3IP (PSMC3 interacting protein)
- PTGS1 (prostaglandin-endoperoxide synthase 1)
- RAD51 (RAD51 recombinase)
- RAD51AP1 (RAD51 associated protein 1)
- RANBP1 (RAN binding protein 1)
- RFC2 (replication factor C subunit 2)
- SERPINB2 (serpin family B member 2)
- SERPINE1 (serpin family E member 1)
- SHCBP1 (SHC binding and spindle associated 1)
- SNRNP25 (small nuclear ribonucleoprotein U11/U12 subunit 25)
- SPP1 (secreted phosphoprotein 1)
- SRC (SRC proto-oncogene, non-receptor tyrosine kinase)
- STMN1 (stathmin 1)
- STRA13
- THBS1 (thrombospondin 1)
- TK1 (thymidine kinase 1)
- TNFAIP3 (TNF alpha induced protein 3)
- TPM1 (tropomyosin 1)
- TRIP13 (thyroid hormone receptor interactor 13)
- TUBB2A (tubulin beta 2A class IIa)
- WSB2 (WD repeat and SOCS box containing 2)
- ZIC1 (Zic family zinc finger 1)
- ZWINT (ZW10 interacting kinetochore protein)
